Gene list: Carboplatin-5 mg/kg in Saline-Rat-Kidney-14d
Species: Rattus norvegicus
Database: Enrichr library DrugMatrix
Set type: genes differentially expressed in rat or human cells and tissues after a compound
Resource: https://ntp.niehs.nih.gov/drugmatrix/

Up-regulated or higher (342):
Bckdhb, Pacc1, Psmd5, Nipsnap1, Ezr, Igfbp5, C1qbp, Kmt2b, Vdac2, Acaa2, Acads, Rpl29, Wls, Rpl32, Srrm2, Rack1, Fmc1, Tmed2, Sypl1, Bpnt1, Mgat4b, Rfk, Churc1, Zfp36l2, Slc2a5,
Tmem223, Pgap2, Cdhr5, Agpat1, Usp2, Ahcy, Egf, Rps3a, Rpl39, Slco4a1, Usp5, Rbis, Tubb4b, Acta2, Swi5, Ldha, Rab11a, Cyb5a, Thnsl2, Pcsk7, Hspe1, Akr1b1, Dnpep, Fmo1, Atp5mc1,
Ppp1r1a, Slc25a10, Emc10, C18h18orf32, Bri3, Ndufb8, Lamtor1, Tspan3, Cnot10, Timm10, Gstm1, Gsta3, Slc25a3, Hexa, Micos10, Prodh2, Ccng1, Nme3, Alad, Wsb2, Psmd2, Fbxw5, Fth1, Mgst1, Ostf1, Vps25,
Ap2m1, Rtel1, Hspa8, Tpt1, Nnt, Pgk1, Tmem134, Slc22a2, Selenof, Gstt3, Sltm, Jade1, Anapc2, Prdx1, Cnppd1, Galnt11, Slc22a5, Rhoc, Nat8f3, Scamp2, Lsm5, Mrpl28, Tram1, Slc3a1, Esd,
Tmem51, Psmc2, Ldhal1, Src, Cltrn, Psme1, Adh1c, Hmgn3, Zc3h15-ps3, Copa, Plpbp, Rps19, Thtpa, Emc2, Rnf7, Dgat2, Bex3, Babam2, Cyb5b, Dcxr, Ndufa5, Cs, Gpx2, Hnrnpk, Osgin1,
Cpne8, Klc4, Isg20l1, Rarres2, Eef1b2, Cltc, Sdcbp, Ephx1, PTHR1, Mrps25, Pttg1ip, Grn, Psmb3, Dock8, Enpep, Larp4b, Me1, LOC100125365, Tmed4, Hpn, Papss1, Plcg1, Cbs, Rbbp6, Etfb,
UGT1A6, Brk1, Nlgn2, Mpp1, Rnaset2, Psmc4, Pacsin2, Myh9, Mtarc2, Atp6v0e2, Cisd3, Mavs, Sparc, St3gal5, Prdx2, Actl6a, Pi4ka, Sptbn1, Eif2s1, Cr1l, Krcc1, Psmb7, Ndufv2, Psme3ip1, Pgam1,
Tmt1a, Slc48a1, Gdi2, Cdc50a, Tmem14c, Kcna2, Septin4, Slc38a3, Ptger3, Nedd8, Sulf2, Mesd, Urod, Tmlhe, Tuba1b, Atp6ap2, Cryab, Eef2, Ran, Ints14, Hadh, Cdk11bl1, Rpl10a, Ikbkb, Mccc1,
Nherf1, Stag1, Lamp1, Cmpk1, Nhej1, Ndufaf8, Tacstd2, Cops4, Gss, Ift38, Fam120a, Timm13, Kgd4, Puf60, Stmn1, Snn, Phb2, Osbpl9, Eif4a1, Prss8, Mdh2, Cox7b, Hemk1, Ppp1cc, Smad5,
Akr1b15, Phpt1, Chchd3, Slc19a1, Cycs, Pfdn1, Zfyve1, Acadvl, Clk4, Atp6v0b, Gatad2b, Rexo2, Sostdc1, Septin2, Nit2, Atp5mc3, Tm9sf2, Fxyd2, Atp5mc2, Hspa4, Rtcb, Selenbp1, Dhrs11, Popdc2, Slc44a4,
Tmed9, Prelid1, Srsf5, Pten, Pmpca, Ghdc, Phlda3, Akap17a, Acy1, Abcc4, Aspg, Sult1a1, Haao, Ndufb10, Slc22a12, Acsm2, Hao2, Fh, Snrnp27, Hnmt, Rps10, Bola3, Upb1, Akr1a1, Itpa,
Ggh, Rps15, Dynlt3, Serp1, Atp6v1c1, Atp5pb, Gstp1, Coprs, Arl6ip5, Odc1, Pbld1, Rbp1, Sub1, Ndufb5, Apoo, Pts, Tfam, Stk38, Lrpprc, Mcee, Pcca, Coq7, Gars1, S100a1, Mif,
Rida, Sdhb, Mgat3, C1h11orf58, G0s2, Use1, Mpst, Atp5f1a, Anxa5, Slc7a12, Chd1l, Nme2, Samm50, Fhl1, Mcrip2, Calm2, Slc38a2, Acadm, Cyp2e1, Spp2, Zfp524, Hadhb, Ppp2ca, Snx6, Atp1b1,
Tcp1, Mtmr6, Dpp4, Tomm22, Gamt, Etnk1, Akr7a3, Mat2b, Gabarap, Prom1, Trappc2, Akt1, Ctbp1, Wdr83os, Uso1, Echs1

Down-regulated or lower (258):
Taldo1, Epcam, Acsl1, Inhbe, Wbp2, Cdk19, Selenop, Krt15, Rraga, Nrep, Gclc, Herpud1, Slc4a4, Sult1c2a, Tbca, Abhd17c, Cstb, Rpl23, Hmgn1, RT1-Da, Pole4, Gadd45a, Tardbp, Fam20c, Dnaaf9,
Mpc1, Tpcn1, Gsta2, Ddx50, Hacl1, Ndufa3, Ddit4l, Slc25a30, Acss2, Gda, Ipmk, Dmgdh, Ubl3, LOC685548, Pnrc1, Pck1, Cxxc5, Pecr, Decr1, Txnip, Ctsh, Plekhb2, G6pc1, Ehhadh, Tmem176a,
Nptxr, Plau, Ermp1, Txn1, Eif4g2, Sephs2, Ciao2a, Chtopl1, Mgp, Eps8, Kiaa1191, Rps8, Aadat, Tsc22d4, Col6a3, Cpd, Iah1, Plpp3, Cfl1, Tnfsf12, Cisd1, Fbln5, Nit1, Arl15, Slc16a1,
Atp2b1, Entpd4, Ppp2cb, Gpr21, Banf1, Hspa5, Cndp1, Cd74, Cyp4a8, Lgalsl, Lrpap1, Dstn, Kmt5a, Marchf6, Mrps9, Canx, Hopx, Dusp3, Lad1, Xylb, Pcbp1, Lamtor2, Rps11, Vamp2, Dcun1d5,
Tprg1l, Ccni, Slco1a1, Chpt1, Ptgds, Nt5e, Npm1, Mrpl15, Srsf11, Ndrg1, Gpm6a, Psat1, Pfdn5, Mgat1, Arf4, Arl8b, Rab11b, Coa5, Stt3b, Ube2b, Ddx6, Vegfa, Glod4, Irf2bpl, Glul,
Dusp7, Vdac3, Slc7a9, Ethe1, Nudt21, Ube2z, Pdk3, Fahd1, Rapgef5, Khk, Mme, LOC690109, Cops9, Clpx, Abhd14b, Rab29, Rnpep, H1f0, Zfp36l1, Wbp1l, Rnf19a, Rpl6, Slc45a3, Prph, Ndufb11,
Ncbp1, Dst, Plekha1, Nob1, Rin2, Rpl12, Ces1c, Mrps35, Pklr, Thada, Prlr, Parp16, Atp5f1d, Tagln, Cpeb4, Krt7, Pxmp4, Igfbp3, RGD1561181, Hddc3, Ddi2, Zeb1, Rps17, Armc1, Arhgef18,
G3bp2, Tff3, Nfe2l2, Psenen, Klf9, Lrp2, Degs1, Bach1, Gatm, Pyroxd2, Cryz, Arl1, Map4k3, Hsbp1, Psmd4, Bmal1, Maf, Tmem256, Mrps7, Apoe, Ehd1, Immt, Rnps1, Slc6a8, Lyz2,
Tgoln2, Tnfrsf11b, Nop53, Apcs, Ccl6, Calb1, Retsat, Psph, Copb2, Cotl1, Defb1, Tsc22d1, Atp5f1c, Tns1, Pigr, RGD1564906, Calml4, Atp6v1a, Perp, Ldhd, Bzw1, Top1, Mrpl10, Pabir1, Folr1,
Comt, Atg101, Nap1l4, Glod5, Bnip3l, Rbpms2, Scnm1, Washc3, Btbd1, Kank1, Auh, Cavin1, Macrod1, Adss2, Tacr1, Slc25a36, Dpp7, Tmbim6, Rab11fip3, Picalm, Grhpr, Ammecr1l, Cdh1, Cox19, Lgals3bp,
Hrg, Laptm4b, Lamp2, Serf2, Atrnl1, Azi2, Agxt2, Sdf4
